Gene list: Zfp42 KD mouse GSE9978 sample 1335
Species: Mus musculus
Database: Enrichr library Gene Perturbations from GEO
Study: GSE9978
Set type: genes differentially expressed after knockdown, knockout, mutation or overexpression of the named gene
Resource: http://www.ncbi.nlm.nih.gov/geo/

Up-regulated or higher (365):
Orc6, Ubr5, Avpi1, Cstf2t, Tfg, Set, Actl6a, Ciao2b, Hnrnpu, Anapc10, Snu13, Pik3cd, Jarid2, Eif1ad, Aprt, Tipin, Fbxo15, Sirt1, Ndufv2, Uspl1, Tcp1, Aimp2, Sod2, Smu1, 2610005L07Rik,
Hspa9, Usp17la, Lamp1, Nob1, Snap47, Ckap2, Rpl23a, Atad3a, Ptbp1, Rnf7, Msh6, Uchl3, Psma7, Tdh, Eif2s2, Tbca, Gm5643, Sap18b, Rad21, Mylpf, Bud31, Slc25a5, Eif4a2, Prmt1, Snhg8,
Socs3, Rnf187, Cripto, BC094435, Eif3d, Slc25a4, Lmnb1, Mphosph6, Gm11702, Dppa4, Snrpd2, Tcl1b3, Mdh1, Ppia, Fau, Phf11d, Ppp2ca, Dis3, LOC100048884, Morf4l1, Tex10, Atp5pf, Hacd2, Eif3e, Psma3,
Ifitm2, Pcna, Rpl26, Iars1, Gtf2h1, Washc5, Hnrnpk, Rpn1, Tusc3, Gm4076, Rps5, Nfatc2ip, Psmd12, Pdha1, Pum3, Bmp4, Utp3, Cacybp, Tbrg1, Chchd4, Fdx1, Rpl6, Mrfap1, Hspb1, Oaz1,
Cse1l, Prps1, LOC100504949, BC052688, Hspa5, Mrpl39, A430005L14Rik, Pno1, Cox6a1, Zmym1, Csde1, Rps8, Snhg6, Cdc20, Cox5a, Nmt1, Clns1a, Ywhah, Rhebl1, Leo1, Atp5mf, Gars1, Ddx1, Spp1, Zscan4a,
Psmc5, Shcbp1, Nop58, Carnmt1, Rbpj, Snx2, C1qbp, Skp1, Dazap1, Pomp, Hsd17b12, D7Ertd143e, Nifk, Psma5, Rpl39l, Stmn1, Mcm2, Gtf2b, Mreg, Rbm45, Tardbp, Pgls, Nr0b1, Mrpl28, Uqcr10,
Atp5mc3, Cycs, Fen1, Rabggtb, Prpf8, Ube2a, Atp5pd, Eed, Nop14, Krt42, Hnrnpa2b1, Ninl, Dynlt1a, Rab5a, Ncaph, Noct, Abt1, 6820431F20Rik, Ppp2r1a, Nme2, Smarcad1, Rpl14, Hat1, Usp1, Cd9,
Senp3, Lars1, Lsm3, Cdyl2, Clp1, Ranbp1, Mak16, Ak4, Sec61g, Trap1a, Bcap31, Hmmr, Aggf1, Psma2, Urb2, Timm23, Cdc5l, Gabarapl2, Arpc2, Rhox5, Vdac3, Nop56, Nudcd2, Snhg3, Coxfa4,
Ube2c, Trim25, Abcg2, Plrg1, Abce1, Atp1b3, Nup88, Bms1, Glud1, Esrrb, Cfdp1, Kars1, Gcsh, Tfpi, Timm10, Mtnap1, Hax1, Rbbp7, Tcerg1, Mrpl22, Fbxw22, Csrp2, Pex13, Nudt21, Suclg1,
Rrm2, Tomm5, Cks2, Pgap2, Usp39, Cox4i1, Ap1b1, Asns, Psmb7, Rbmxl1, Heatr3, Dcaf13, Rars1, Nanog, Fkbp6, Get3, Snrpd3, Rcl1, Commd5, Fkbp3, G3bp2, Gjb3, Supt4b, Calm2, Rps25,
Nme1, Dek, Tdp2, Nop10, Nsfl1c, Ap3s1, Ramac, Arcn1, Mrpl23, Manba, E2f5, Lonrf1, Ezh2, Laptm4a, Cep55, Atf1, Eprn, Naa38, Gm10221, L1td1, Ndufa12, Aard, Rdm1, Birc5, Mrpl12,
Pfn1, Rpl10a, Zfp296, Sf3b5, Rad51, Tmem64, Fbl, Qdpr, Rpl17-ps10, Hnrnpa1, Sap30, Calcoco2, Dppa2, Rpl32, Slc2a3, Chordc1, Ndufb4c, Slc25a20, Vbp1, Arl6ip1, Mageb16, Gm10709, Cct3, Mest, Cox6b1,
Ccnb1, 2410006H16Rik, Ndufa8, Atp5mj, Gins4, Eid2, Mt2, Taf9-ps, Dhx15, Rsl1d1, Cox6c, Tex19.1, Eif4e2, Swi5, Ppa1, Rpa1, Snrpn, Ndufa1, Paip2, Alyreffm10, Dppa5a, Asah1, Rbm8a, Nup107, Oser1,
Dnajc8, Rab5c, Kdm3a, Morc1, AF067061, Dpy30, Ly6a, Rnf4, Xpnpep1, Rpl3, Ruvbl2, Eif1ad6, Eif4a3, Dnttip2, Lrrc59, Smarca5, Bcat1, Kpna2, Pttg1, Topors, Mymx, Nup37, Naca, Uqcrb, Srsf5,
Psmc2, Kif22, Dnajc7, Cbr4, Upp1, Ctnnal1, RAB1, Hsp90aa1, Snrpa1, Cct5, Mcts2, Mcm7, Dhx16, Jpt2, F2rl1

Down-regulated or lower (235):
A430108E01RIK, Abracl, Acta1, Acta2, Actb, Actg1, Actn1, Actr3, Ago2, Akap12, Amotl2, Anp32b, Anxa1, Anxa3, Arhgdia, Arid1a, Armcx2, Arpc3, Atp5if1, Atp6v0c, AU018091, B3gnt7, Basp1, Bcat2, Bex1,
Bex3, Bex4, Bsg, Bzw1, Ca2, Cald1, Calr, Capn2, Capns1, Ccn2, Cct6a, Cdh1, Cdk4, Cfl1, Chchd10, Chchd2, Chmp1a, Chtf8, Cited2, Ckb, Cnn2, Cope, Cox5b, Csrp1, Cstb,
Ddx39a, Dstn, Dtymk, Dusp1, Ech1, Eef1b2, Eef2, Eif1, Eif4g2, Eif5a, Elob, Eno1b, Erdr1x, Ewsr1, F3, Fam169a, Fkbp9, Flna, Fn1, Ftl1, Ftl2-ps, Gapdh, Gemin4, Gga2, Glul,
Gm10268, Gm10269, Gm12191, Gm12481, Gm16409, Gm19579, Gm3150, Gm5526, Gm6402, Gnai2, Gnb2, Gng3, Gsta4, Gstp1, H2az1, H3f5, Hck, Hdac1, Hdgf, Hint1, Hmga1b, Hmgb2, Hmgn2-ps1, Hnrnpa0, Hnrnph2,
Hnrnpul1, Hspa8, Hspd1, Id1, Id2, Ifitm1, Igf2bp1, Ireb2, Isg20l2, Isyna1, Itga6, Klf2, Krt18, Krt19, Krt8, Lats2, Lbr, Lefty1, Lgals1, Lin28a, LOC100503721, LOC630855, Lsm4, Magohb, Mcl1,
Mdk, Mlf2, Mrpl24, Msn, Mtm1, Mycn, Myl12b, Ndufv3, Nedd4, Nt5dc2, Nucleolin, Nutf2, P3h4, P4hb, Paics, Pcbp4, Pcolce, Pdcd5, Pdgfc, Pebp1, Pgam1, Phc1, Phlda1, Phlda2, Pkm,
Ppm1m, Ppp1ca, Pprc1, Prdx1, Prdx2, Psma4, Ptch1, Rbck1, Rex2, Rheb, Rhob, Romo1, Rpl10, Rpl12, Rpl13a, Rpl15, Rpl17, Rpl22, Rpl22l1, Rpl27, Rpl31-ps12, Rpl31-ps17, Rpl34, Rpl36a, Rpl37a,
Rpl37rt, Rpl39-ps1, Rpl4, Rpl7, Rpl8, Rplp0, Rplp2, Rps10, Rps12, Rps18-ps6, Rps19, Rps20, Rps21, Rps23, Rps27a, Rps29, Rps3a1, Rps6-ps2, Rps7, S100a10, S100a11, S100a6, Sall1, Scd2, Septin9,
Serpinh1, Sgk1, Sh3bgrl3, Skil, Smagp, Smarca4, Sox2, Srsf1, Sumo2, Tagln, Tceal9, Tecr, Thbs1, Tmsb4x, Tomm6, Tpi1, Tpm1, Tpm4, Trap1, Trh, Tuba1a, Tubb2a-ps2, Tubb2b, Twf2, Ubap2,
Ube2e1, Utp4, Vasp, Vim, Ybx3, Ywhae, Zfp42, Zfp960, Zfp979, Zfp982
